# NPFFR2 knockdown 96h MCF7

Organism: Homo sapiens
Source: Enrichr library L1000 Kinase and GPCR Perturbations
Set type: genes differentially expressed after knockdown, knockout, mutation or overexpression of the named gene
Resource: https://clue.io/

Up-regulated or higher (300):
DNAJC17 TEF THRB GLYAT TAS2R3 DMC1 SCARB1 TMEM132A TRD INHBC WNT2B SPX RPS6KA6 MYO3A LYZL6 GEMIN2 AP1S2 SCN8A IPO8 NEUROG3 HLA-DRB6 HRH4 CEP43 BCL2L13 C22orf46P
LRRC40 ZC3H11A FKBP14 WWP1 SYT12 LOC100505870 EMX1 SLC5A7 MTM1 IFNA21 RAB11FIP3 TRIM3 IFNA7 MRPS10 NFX1 DHX32 PPM1D C14orf93 MAPKAPK5 SYNJ2BP G6PC2 ZNF224 MLLT10 C2CD2L MFNG
MED12 MCM3AP GIT2 SEC14L3 TCF20 TAAR2 NME7 KRTAP1-3 IFNA5 NECAB2 LIPA ZNF41 B3GALT5 PPA1 TMEM8B TET3 RGS6 CDH8 UGGT2 MFAP3 CENPC SLC27A3 KIF25 AUNIP DFFB
EMC8 WDR62 LOC730227 PPP1R3A LOC100131298 ZNF571 TRPC5 EDA TREML2 ADAM3A DGCR11 LOC257152 AVPR1A UBTF HCG9 NAA10 OR3A1 CNTN5 PAX3 IGF1R ATG10 RUNX1T1 FAIM CCDC87 TOX4
IFT22 CEP162 HOXA2 HP1BP3 IDH2 CLDN16 PDAP1 GALR2 LAP3 CABP2 PODNL1 DNAJC1 GGCT ROBO4 CCNA1 PPM1E NPM1 CISD1 RPL7A KRT38 PTGER1 OR2B6 PURA RPL10 CEP295
LONRF3 GHRHR PRDM9 AKIRIN1 TAF1B GNGT1 DRC3 SLC1A6 ARHGEF1 ZNF250 UBE3A CDKL2 RAG1 ZNF507 CHRM4 GPR137 PRMT3 SUGP1 ADH7 LIPE ZPR1P1 CYRIB IRF9 GRIN2A EXD2
CD300C GLRA3 EIF2S1 HCG4B DDIT4 HCRTR1 CDC23 BPNT1 ATP9B SLC26A10P IFNA14 CDON TBR1 GET1 NASP SPP1 ADAM5 HECW1 ACTL8 FGD2 TMEM160 CDKL3 CEP250 CBLIF ANKRD26
NEU3 DMRT1 LOC729164 TAF7L OR6A2 HTR4 SCAI EIF3M KHDC1L SYCE1L ATP6V0A2 XBP1 UTP20 CCL2 COA1 MIP RPL36A SLC4A2 CHSY1 RPS2P45 MAPK9 PHF3 TNXB PDE4DIP PCDH17
MC3R DISC1 NMBR LINC01587 NUP88 ALDOA BTF3 CNOT6 CSN2 XRCC3 FAM204A FBXW11 HTR1A MAU2 INE1 ADAM15 NR3C2 ERMAP CHST5 ARHGEF38 CADM1 GRM6 IL18BP KAZN PAX1
NR3C1 RCVRN ZNF277 MAG VAV3 CLUL1 NDOR1 SMG9 FHIT IRF2BP1 INCENP SLC22A13 DNALI1 SCAND2P TASOR SREBF1 HESX1 C19orf73 DDN TUB DELEC1 NDUFAF5 PIWIL1 AVPR2 RIOK3
ATXN3 GCK ZNF710 INTS3 DDX50 AMELX DIAPH2 JADE2 ADGRG1 KCNB2 TEKT2 RAN NEBL ZFP36 VPS53 GAL3ST4 NKRF P2RX2 BCO1 PTP4A2 QPCTL ABHD6 PRSS16 CHRNA10 COLQ
CTBP2 FOXB1 TIMM50 MAPK4 CTNS YME1L1 AQP1 ARHGEF15 NPFFR1 KCNJ2 CHRNG PEX12 RAD51D CHAT SYCP1 SP4 CDH9 MPP3 DCAF15 LMF2 ABHD18 DBT APBA3 ODR4 TSLIG3A

Down-regulated or lower (300):
ONECUT1, MC1R, ADORA1, CCDC70, HLCS, CPLX2, PCID2, RB1, CUL9, CSNK1G2, ZZEF1, TNFRSF13B, CEBPZ, NNT, GMEB2, CNTNAP1, RPS15A, SIRT7, PTPN1, PGPEP1, PPP2CA, EEF1AKMT2, PFKFB2, CBX5, APPBP2,
MAP3K9, EFNA2, LMTK1, CD36, RPL27, LOC100130741, POLD1, STMN3, ERBB2, KHDRBS1, CLIC4, GMPPA, CCDC82, PSMD2, LYN, RNF39, HOMER1, AMFR, NUDT1, PWP1, TRIP12, ZBED5, MAP4K5, PSMC4, SLC35F2,
RIT2, MYL12B, RGS11, DDB1, MR1, MRPL19, ELAVL3, NCOR1, LRRC75B, PSD4, TIGD6, ZNF137P, ZNF212, CEBPE, TOM1, PPP6R1, DHRS7, SYMPK, ZNF484, LGALS8, BAMBI, ATG13, CSK, SOX1, RCE1,
HMHB1, DUSP3, PIGC, VPS35L, SIPA1, HNRNPDL, BIN3, EIF2B5, TM4SF5, PLPPR2, DICER1, SMIM8, LRRC8E, SHANK2, RRP1B, SARDH, QKI, ZFP37, EEF1G, FGF23, MSC, NCOR2, USP4, ABLIM1, ZNF205-AS1,
VENTXP1, SBF1, NCBP2, RAB7A, ZSWIM8, VCX2, BZW1, NBR1, PXN, PRDM8, ITSN2, SLC16A1, WDR83OS, CRX, ZNF142, CYP3A43, MAFK, SPG21, CHRNA4, WNT6, ERCC2, AKAP6, MYH1, THEM6, ABCA7,
GSC2, CLPB, PCDHGA11, UBE2D1, FGL2, CFP, JPH3, RPS27, SMURF1, MTSS2, PCDHA9, H3-4, CATR1, MARK2, SQSTM1, TMEM50A, MSX1, COL11A1, NRG1, N4BP2L2-IT2, PPP4R3B, SLITRK3, SLC35F6, ZNF8, PGAP6,
SENP5, PSMD11, NFKB2, RNF25, BCL7B, ERAP1, OPTN, GRM1, SLC35A3, FHIP2B, ZMYM2, KRT37, SEMA5A, NF1, SH2D1A, ARMC8, ITGB5, USP6NL, THY1, UBASH3A, GLRA1, SLC25A36, STK25, HK3, LHX5,
TWF2, ACADS, NRG2, KDELR2, FRAT1, DNASE1L3, EXOC6B, ADGRE5, NPAS3, ZNF551, IPO9, GUCY2D, ZNF112, ITIH1, PFKFB1, PGP, KPNA4, ADCK2, PARL, RASAL2, LARP1, DNTTIP2, SAC3D1, TRIM17, RTF1,
FOSL1, CLIP2, AP1G1, MCFD2, CEND1, CRACDL, SFMBT1, LBX1, FERMT1, PGAM2, GRIK4, HTR7P1, PRKRIP1, SCN5A, NAA80, PPP2CB, SEPTIN8, H4C13, AOC4P, HOMER2, PSME1, ZNF304, POLG, JMJD6, HES2,
MAX, BFSP2, DRP2, LBR, CLASP2, ATF2, TIMCC, GPR50, GALNT1, AOAH, KRT35, SERPINB2, DDIT3, VHL, SLC5A5, ALX3, RPL32, PPIG, CSF3R, HDGFL3, HROB, CCL7, KLHL21, CBR1, TTTY15,
HIC1, WNT8B, RNF139, PEX13, MATN3, NDUFA9, PMS2P3, SEMA6D, CD7, RAD21L1, NXF1, APC2, RUNX1, CYP4F2, PSG3, CCKAR, NCOA4, FGF18, TENM4, KIR2DS2, PAX7, SORBS3, CLSTN1, VASH2, NECTIN1,
RESF1, TMED9, SUCLA2, YKT6, CENPO, BATF3, CEACAM1, SBNO2, LIM2, IGH, TICAM1, RPIA, RNF121, ZNF813, ZNF586, RNF2, H2BC12, PNMA3, GPX4, LMNA, MYH14, REPIN1, COL18A1, NIN, PPIP5K1
